Gene set: SLC4A1
Organism: Homo sapiens
Source: Harmonizome dataset LINCS L1000 CMAP CRISPR Knockout Consensus Signatures
Set type: gene perturbation
Association: gene-gene associations by differential expression of gene A following perturbation of gene B
Measurement: gene expression by L1000 assay
solute carrier family 4 (anion exchanger), member 1 (Diego blood group). The protein encoded by this gene is part of the anion exchanger (AE) family and is expressed in the erythrocyte plasma membrane, where it functions as a chloride/bicarbonate exchanger involved in carbon dioxide transport from tissues to lungs. The protein comprises two domains that are structurally and functionally distinct. The N-terminal 40kDa domain is located in the cytoplasm and acts as an attachment site for the red cell skeleton by binding ankyrin. The glycosylated C-terminal membrane-associated domain contains 12-14 membrane spanning segments and carries out the stilbene disulphonate-sensitive exchange transport of anions. The cytoplasmic tail at the extreme C-terminus of the membrane domain binds carbonic anhydrase II. The encoded protein associates with the red cell membrane protein glycophorin A and this association promotes the correct folding and translocation of the exchanger. This protein is predominantly dimeric but forms tetramers in the presence of ankyrin. Many mutations in this gene are known in man, and these mutations can lead to two types of disease: destabilization of red cell membrane leading to hereditary spherocytosis, and defective kidney acid secretion leading to distal renal tubular acidosis. Other mutations that do not give rise to disease result in novel blood group antigens, which form the Diego blood group system. Southeast Asian ovalocytosis (SAO, Melanesian ovalocytosis) results from the heterozygous presence of a deletion in the encoded protein and is common in areas where Plasmodium falciparum malaria is endemic. One null mutation in this gene is known, resulting in very severe anemia and nephrocalcinosis. [provided by RefSeq, Jul 2008] (NCBI Entrez Gene Database, 6521)
Link: https://ncbi.nlm.nih.gov/gene/6521

Increased expression (250):
MAP7, DSP, PERP, KRT14, SERPINB5, NEAT1, SFN, TM4SF1, KRT17, USP7, AMDHD2, IFI27, LUM, SNAI2, KRT16, AKR1C2, IFIT1, S100A2, COMP, GNAS, MBL2, EMP1, TIMP3, KRT5, INHBA,
KRT7, C1S, EFNB2, KRT19, AKR1C3, PPL, AKR1C1, CLEC3B, MMP1, SFRP4, COL3A1, LGR5, COL16A1, HSPA1A, KRT6B, LAMB3, SOX9, PLAAT3, SMAD7, CFB, CLDN4, HMOX1, KLF5, ASPN, PDGFRA,
ISG15, FTH1, SERPING1, OSR2, AGAP1, S100A14, KANK1, AEBP1, NUPR1, KRT6A, PEG10, H2BC12, REXO2, AKR1B10, SH3BP4, CCNG2, TIMM22, TPD52, PMP22, PLXND1, SLC16A6, TCTA, PLPP3, STK26, IGFBP6,
LGALS4, HLA-DQA1, RGS16, IFI6, SERPINF1, MXRA5, COL1A1, LYPD3, FYN, MMP11, DCN, SUSD6, CEL, TNFAIP6, SPINK1, CTSZ, CTSA, MYO6, LMNA, SERPINB2, SQLE, SOWAHC, ISLR, AGR2, ELN,
IFI44L, COL6A3, DNAJA1, CHAC1, SERPINA5, ADAMTS5, CLTB, GSN, ETS2, SKIC2, INHBB, KRT8, AHNAK2, PAPSS1, AZGP1, HNMT, C2, HERC6, HSD17B2, SIK1, FNDC3B, POLG2, NPEPL1, SPATS2L, OPN3,
AMIGO2, YBX3, TES, EPS8L2, OLFML2A, SEPTIN10, HLA-B, MET, TNS3, REV3L, SPON2, MEIS1, GAS6, CTSK, FGF9, CCN2, JMJD1C, EFHD1, NOTCH1, PHACTR2, EPCAM, NPC1, NAA15, SOX4, PRSS23,
KIAA0930, SLC39A14, SPINK2, CDH1, BIK, IFITM3, GABRP, CYB5A, S100A10, AREG, PKD1P1, LRRC15, TCF4, KMT5B, C3, PODXL, PCK1, LHFPL2, PLXNC1, CTNND1, RSAD2, KRAS, ERMP1, GADD45A, IL6R,
CDIPT, KLK5, RABAC1, IGF2R, SWAP70, CPM, PRDX1, IGLL1, PLXNA2, NPR3, NPIPA1, IRF7, PDZRN3, PDGFRL, RHOD, DOCK9, ACTA2, DYNLL1, MVP, PRKCZ, WASL, PDLIM1, SEPTIN11, SH3GLB2, IFIT3,
KIF5B, ZDHHC6, FBLN2, MX1, SLC7A11, SCGN, ATP6V1C1, HOPX, TSPAN8, TXN, ACSL5, ZKSCAN1, SLC12A7, CP, S100A7, MRPS30, EFNA1, GOLIM4, CHGA, INPP4B, COL5A2, TAGLN, SLC75A1, PIEZO2, ENPP1,
DKK1, EGFL6, MFAP5, STK25, GLA, RND3, PDGFRB, SCGB1D2, MCM2, IGHMBP2, MGLL, SPARCL1, TENT5A, PDCD6, TRIO, ECM1, DPP4, KLF4, COL6A2, SLC1A3, TMEM176B, SLC27A6, SLC2A6, CSTB, BIRC7

Decreased expression (250):
ANO10, SNCA, HBB, SLC6A8, LY75, SLC4A1, NIBAN1, DEFA4, KCNJ16, MAL, HBD, MS4A3, ALOX5, AHSP, MNDA, ELANE, TAL1, S100A12, RNASE2, C7, ALAS2, KLRB1, ENO2, FEZ1, ITGB3,
MPO, PF4, TCN1, ITK, ADRA2A, PPBP, FCN1, CPOX, GNAQ, RNF144A, PRDX2, PRKCA, NRN1, GPR65, SRGN, CCR7, CA2, C1orf54, RRM2, CD86, PAK1, CLC, DCXR, PLN, LYZ,
HMBS, DHRS3, LST1, ERAP2, GCA, ALOX5AP, GYPC, PRKCQ, CD40, CTSG, PCTP, MT1HL1, FHL1, RPS6KA2, CEACAM8, LPAR6, SELL, PHLDA1, GIMAP4, SALL2, BPI, PDE4B, RNASE3, NCF2, ARHGAP15,
CDCA4, DPYD, HOXB7, PRIM1, SV2A, CAMP, DNMT3A, IL2RG, NLRP2, ENTPD1, ARNT2, RCAN1, KCTD12, VCAN, CD3D, RNF128, EPB42, NTS, AK4, LTF, PADI2, CD48, MT1H, MT1F, TNIK,
CTSS, SYNGR3, FCGR2B, TPK1, FZD6, CYBB, TARP, UCHL1, C5AR1, NUDT4, ATP10B, NFATC3, ANXA3, SUCLG2, NELL2, CXCL12, ABHD10, CHRDL1, PARM1, DEFB1, SNX11, MT1X, BST1, JADE1, GPR171,
PRKACB, HMMR, FECH, BIRC3, GNE, GNAL, CD2, CPVL, CIRBP, PDZK1IP1, FLOT2, SPARC, TRIM68, GNPTAB, LAGE3, HYOU1, DCBLD2, RCBTB2, CRISP3, FAR2, PRKCB, MT1G, PIP4K2A, OSBPL11, MAGEA3,
NQO2, CDH6, CYRIA, BIRC5, IL7R, BANK1, PPP3CB, FTO, PRG2, TIMM9, EVI2A, SRPRB, KAT2B, FOXJ2, ST3GAL6, RFC5, TFPI2, SLC3A1, HLA-DOB, NPTX2, CAV2, ABHD5, CADPS2, TREM1, RHOT1,
CST7, PRKD3, MDFIC, MEIS2, BCL11B, GALNT12, BLM, DENND1B, SLC22A4, MMP8, EEF1A2, LCP1, EXOSC4, TRAK2, MS4A1, RNF11, FZD1, SET, DHRS9, FXYD2, KYAT3, CDC42, XK, IFT46, GATD3,
DIRAS3, MT1E, CD1D, BCAS3, ARHGAP6, SLC25A37, ARG2, ABCC4, ARG1, CHKB, NACC2, CASP10, CD93, FABP6, OGFOD1, ALCAM, SLC7A7, LYPD1, DAZAP2, NTAQ1, TXNL4B, PRUNE2, CYP4B1, SELENBP1, ZBTB16,
CD200, TERF2, ARID4A, RLIG1, S100A9, ASH2L, LCN2, CANX, EMC9, NAP1L1, TRMT5, PBX1, SLIT1, PCSK1N, XCL1, VNN2, SLC25A12, NIPSNAP1, LSM5, GALNT6, TOR3A, DMBT1, KIF18B, SURF1, HSDL2
